Organism: Homo sapiens
Source: Enrichr library Old CMAP
Set type: genes differentially expressed after treatment with a drug or compound
Resource: http://www.broadinstitute.org/cmap/

Up-regulated or higher (100):
PTGES, NEB, SLC4A4, LRP12, GSPT1, SAFB2, TAF9B, TUBA3C, FNDC3A, HSF2, QPCTL, SULT4A1, FBXO9, PADI1, ROBO3, CENPO, DCTN1, RAB2A, TENT5C, ARHGDIG, ACAP1, KDELR3, ARHGDIA, DNAJB12, ST3GAL2,
BLTP3B, ADTRP, BEGAIN, AHI1, ZCCHC24, TMEM80, CAVIN1, LOC100288387, HIPK3, ARAP1, MTERF1, FGF23, PIP4K2B, MR1, FLVCR2, CREBZF, MSL3, HOXC8, BAIAP3, NEBL, EDRF1, TRAM2, TAGLN, LMAN1, CXCR4,
CACTIN, MTAP, GGA2, KDM4C, LOC100134713, KLF6, MAPK8, KLHL22, CDC42BPA, ZNF350, HOMER3, NEK9, FOXG1, PPP2R5C, ATF2, ABCB9, SCAPER, TMEM259, CYP17A1, DRAP1, APOE, KLF2, FNTB, MIA2, DSCAM,
RNF2, CCDC28B, COMT, RBFOX1, FADS2, ITPR1, MTHFR, STX1A, DMPK, TRPC1, ATP2A3, CNR2, LARP4B, GCNT2, AGFG2, MYL4, KCNAB1, CYP1A2, NRGN, VWA5A, EMID1, SLIT2, PLAUR, APLP2, PARVA

Down-regulated or lower (100):
- CLCF1 (cardiotrophin like cytokine factor 1)
- TPST1 (tyrosylprotein sulfotransferase 1)
- ZNF276 (zinc finger protein 276)
- BCL2L2 (BCL2 like 2)
- CLUHP3 (CLUH pseudogene 3)
- IL15RA (interleukin 15 receptor subunit alpha)
- RBM42 (RNA binding motif protein 42)
- CLSPN (claspin)
- MON1B (MON1 vesicular trafficking associated B)
- KCTD20 (potassium channel tetramerization domain containing 20)
- PRKRIP1 (PRKR interacting protein 1)
- GRAMD4 (GRAM domain containing 4)
- PPP1R3C (protein phosphatase 1 regulatory subunit 3C)
- UBQLN4 (ubiquilin 4)
- VASH1 (vasohibin 1)
- INCENP (inner centromere protein)
- KAT2B (lysine acetyltransferase 2B)
- VEGFC (vascular endothelial growth factor C)
- CLN6 (CLN6 transmembrane ER protein)
- CCDC186 (coiled-coil domain containing 186)
- TMPRSS3 (transmembrane serine protease 3)
- CHST7 (carbohydrate sulfotransferase 7)
- HOOK1 (hook microtubule tethering protein 1)
- LY6G5C (lymphocyte antigen 6 family member G5C)
- NECTIN2 (nectin cell adhesion molecule 2)
- NOTCH1 (notch receptor 1)
- JADE3 (jade family PHD finger 3)
- ANKRD40 (ankyrin repeat domain 40)
- MCUB (mitochondrial calcium uniporter dominant negative subunit beta)
- EPHA2 (EPH receptor A2)
- NUS1P3 (NUS1 pseudogene 3)
- MED9 (mediator complex subunit 9)
- MMACHC (metabolism of cobalamin associated C)
- RP2 (RP2 activator of ARL3 GTPase)
- MAP1S (microtubule associated protein 1S)
- MAP7D1 (MAP7 domain containing 1)
- SETD1B (SET domain containing 1B, histone lysine methyltransferase)
- PLEKHB1 (pleckstrin homology domain containing B1)
- ACYP2 (acylphosphatase 2)
- CLCN2 (chloride voltage-gated channel 2)
- LOC202181
- NFS1 (NFS1 cysteine desulfurase)
- C1orf56 (chromosome 1 open reading frame 56)
- KMT5A (lysine methyltransferase 5A)
- LMNB1 (lamin B1)
- DENND4A (DENN domain containing 4A)
- NFKBIE (NFKB inhibitor epsilon)
- RGS19 (regulator of G protein signaling 19)
- LOC51152
- CD302 (CD302 molecule)
- DUSP8 (dual specificity phosphatase 8)
- CDK5RAP2 (CDK5 regulatory subunit associated protein 2)
- PGP (phosphoglycolate phosphatase)
- MYO1D (myosin ID)
- PAFAH2 (platelet activating factor acetylhydrolase 2)
- PDGFRL (platelet derived growth factor receptor like)
- FUT1 (fucosyltransferase 1 (H blood group))
- PARG (poly(ADP-ribose) glycohydrolase)
- ISG20 (interferon stimulated exonuclease gene 20)
- PPP1R13L (protein phosphatase 1 regulatory subunit 13 like)
- WASF3 (WASP family member 3)
- RWDD3 (RWD domain containing 3)
- DDX54 (DEAD-box helicase 54)
- NISCH (nischarin)
- ITPKB (inositol-trisphosphate 3-kinase B)
- IRF6 (interferon regulatory factor 6)
- LOC100170939
- FSTL3 (follistatin like 3)
- THBS3 (thrombospondin 3)
- ZKSCAN3 (zinc finger with KRAB and SCAN domains 3)
- MAGOHB (mago homolog B, exon junction complex subunit)
- HOXC13 (homeobox C13)
- WASF1 (WASP family member 1)
- RHBDF2 (rhomboid 5 homolog 2)
- KRI1 (KRI1 homolog)
- KCNMB3 (potassium calcium-activated channel subfamily M regulatory beta subunit 3)
- PTPRG (protein tyrosine phosphatase receptor type G)
- IRX4 (iroquois homeobox 4)
- SLC26A6 (solute carrier family 26 member 6)
- LSM14B (LSM family member 14B)
- PRKAB2 (protein kinase AMP-activated non-catalytic subunit beta 2)
- CEBPA (CCAAT enhancer binding protein alpha)
- CRYBG3 (crystallin beta-gamma domain containing 3)
- FADS3 (fatty acid desaturase 3)
- CNTRL (centriolin)
- HDAC4 (histone deacetylase 4)
- YEATS2 (YEATS domain containing 2)
- NABP2 (nucleic acid binding protein 2)
- MAP6D1 (MAP6 domain containing 1)
- CHST15 (carbohydrate sulfotransferase 15)
- SMARCB1 (SWI/SNF related BAF chromatin remodeling complex subunit B1)
- ADGRE5 (adhesion G protein-coupled receptor E5)
- DDIT3 (DNA damage inducible transcript 3)
- FKBP14 (FKBP prolyl isomerase 14)
- CHAC1 (ChaC glutathione specific gamma-glutamylcyclotransferase 1)
- TUBA3D (tubulin alpha 3d)
- KBTBD4 (kelch repeat and BTB domain containing 4)
- EGLN2 (egl-9 family hypoxia inducible factor 2)
- ITGA5 (integrin subunit alpha 5)
- ZNF324 (zinc finger protein 324)

Gene set: chlorpromazine-1642
